CPC010 A375 6H-BRD-A18411371-10.0
Homo sapiens, Enrichr library LINCS L1000 Chem Pert

Set type: genes differentially expressed after treatment with a drug or compound
Resource: https://clue.io/

Up-regulated or higher (86):
ARHGAP35, ARHGAP19, ARHGAP28, GTF2H3, HSPH1, MT1G, HOMER2, ZC3H7B, IBTK, MTMR7, EPS15, ITGA2B, HSP90B1, NPR2, TBC1D1, RRN3, ACOX1, PTK2B, ITGB3, BIRC2, CCND1, CCL25, CCND2, CNMD, LOXL3,
SYK, NCR3, CEP72, CD44, CBLL1, CEP104, HLTF, EMC7, UTP14A, MAP2K2, HIGD1B, ATXN10, ADH5, NBR1, AQP1, PTPN21, ARHGAP22, PKP3, ELF5, MELK, ZNF586, NPTX1, ACKR4, DIMT1, PPFIBP2,
PATJ, FAIM, EN1, DICER1, DTL, PHGDH, IGHM, PPIA, BTF3P11, HEMK1, CCL2, IGLV6-57, MEIS3P1, COCH, AFF1, PHKB, LAP3, HLF, ARHGAP33, GRN, CRY2, IKZF1, TARBP1, IL17RC, IL27RA,
DCAF11, CLDN7, NPTN, APOOL, LAMA2, KIF18B, JUN, CRTC3, PPCDC, GHR, PLCE1

Down-regulated or lower (51):
ACO2 ACYP2 AGO1 ALOX5AP AP3S2 APPBP2 ARF4 ARHGAP33 ARMH3 ATXN7L1 BCAT1 BLMH BLVRA CCL18 CCL5 CMA1 CSTF1 CTSE CYP3A43 DAXX DHRS9 DKK3 DLD EGFR EHMT1
FOS GDPD5 GGA1 GNPAT HAND2 HBB ICAM1 IFNA14 INPP1 KCNN2 KRIT1 LCOR LINC00652 LYRM1 MAPKAPK2 NPRL3 NQO2 NRXN2 PEBP1 RAB11FIP2 RADX RFX5 RPL23AP7 SKIC2 TOR1A
TP53BP1
